Gene set: CPC005 PC3 24H-chelidonine (+)-10.0
Species: Homo sapiens
Database: Enrichr library LINCS L1000 Chem Pert
Set type: genes differentially expressed after treatment with a drug or compound
Resource: https://clue.io/

Up-regulated or higher (49):
CD7, ACVRL1, TBXA2R, ARHGAP25, TFDP1, RAD50, HROB, PHKB, EI24, ODR4, AP1S1, P4HA2, LDB3, PUM2, RPN1, CPNE3, ARG2, SGF29, GPAA1, CACNA1C, ETS2, GNG11, RHOV, PRB1, PLCB3,
EMC7, BCLAF1, CENPS, CHD7, PCM1, ACVR2B, LRRC15, MTMR7, EDEM3, ECHDC1, PODNL1, PKLR, OXCT1, CLDN7, BRCA2, ANXA11, BAD, AGAP2, DDX60, GDI2, HNRNPH2, AHCYL2, GULP1, RAB3GAP1

Down-regulated or lower (65):
- NRP1 (neuropilin 1)
- ERO1A (endoplasmic reticulum oxidoreductase 1 alpha)
- TDRD3 (tudor domain containing 3)
- KAZN (kazrin, periplakin interacting protein)
- MYL9 (myosin light chain 9)
- PTMA (prothymosin alpha)
- TACC2 (transforming acidic coiled-coil containing protein 2)
- KIF14 (kinesin family member 14)
- FZD1 (frizzled class receptor 1)
- KHDRBS1 (KH RNA binding domain containing, signal transduction associated 1)
- ARMC6 (armadillo repeat containing 6)
- TCF12 (transcription factor 12)
- IKBKE (inhibitor of nuclear factor kappa B kinase subunit epsilon)
- WASHC3 (WASH complex subunit 3)
- CDC14A (cell division cycle 14A)
- CAB39 (calcium binding protein 39)
- DNAJC6 (DnaJ heat shock protein family (Hsp40) member C6)
- HEXB (hexosaminidase subunit beta)
- CLDND1 (claudin domain containing 1)
- IRF5 (interferon regulatory factor 5)
- HUNK (hormonally up-regulated Neu-associated kinase)
- PTGDR (prostaglandin D2 receptor)
- MVB12B (multivesicular body subunit 12B)
- CDC14B (cell division cycle 14B)
- SYNRG (synergin gamma)
- RUVBL1 (RuvB like AAA ATPase 1)
- ENPP1 (ectonucleotide pyrophosphatase/phosphodiesterase 1)
- CES3 (carboxylesterase 3)
- ENSA (endosulfine alpha)
- YRDC (yrdC N6-threonylcarbamoyltransferase domain containing)
- AASS (aminoadipate-semialdehyde synthase)
- SYPL1 (synaptophysin like 1)
- ANO10 (anoctamin 10)
- CYP1A2 (cytochrome P450 family 1 subfamily A member 2)
- CNPPD1 (cyclin Pas1/PHO80 domain containing 1)
- CWH43 (cell wall biogenesis 43 C-terminal homolog)
- NT5C (5', 3'-nucleotidase, cytosolic)
- TM9SF3 (transmembrane 9 superfamily member 3)
- HSPH1 (heat shock protein family H (Hsp110) member 1)
- KRT31 (keratin 31)
- ACTB (actin beta)
- ID4 (inhibitor of DNA binding 4)
- CALCRL (calcitonin receptor like receptor)
- BAG3 (BAG cochaperone 3)
- NR0B1 (nuclear receptor subfamily 0 group B member 1)
- CNOT1 (CCR4-NOT transcription complex subunit 1)
- STIMATE (STIM activating enhancer)
- DUSP3 (dual specificity phosphatase 3)
- HUS1 (HUS1 checkpoint clamp component)
- NPHP4 (nephrocystin 4)
- FLJ42627 (uncharacterized LOC645644)
- CLEC10A (C-type lectin domain containing 10A)
- MAGI1 (membrane associated guanylate kinase, WW and PDZ domain containing 1)
- ADGRE3 (adhesion G protein-coupled receptor E3)
- CASKIN2 (CASK interacting protein 2)
- TG (thyroglobulin)
- NR0B2 (nuclear receptor subfamily 0 group B member 2)
- NOP14-AS1 (NOP14 antisense RNA 1)
- CDC16 (cell division cycle 16)
- CLTC (clathrin heavy chain)
- KCND3 (potassium voltage-gated channel subfamily D member 3)
- DDB1 (damage specific DNA binding protein 1)
- APOE (apolipoprotein E)
- REEP5 (receptor accessory protein 5)
- FOLH1 (folate hydrolase 1)
